spectinomycin-4187
Homo sapiens, Harmonizome dataset CMAP Signatures of Differentially Expressed Genes for Small Molecules

Set type: small molecule perturbation
Association: gene-small molecule associations by differential expression of gene following small molecule perturbation
Measurement: gene expression by microarray

Increased expression (98):
ABCC3, ACADS, ACOT11, ADAM12, ADCY2, ADGRL3, AHNAK, AKAP5, ANKLE2, AOC3, ARTN, ASMTL, ATXN7L1, B3GAT1, B3GNT4, BBC3, BTRC, C10orf95, CAMK4, CCT6B, CD22, CDK5R2, CHRNA10, COL4A6, COPG2IT1,
CREBZF, CROCCP3, CRY2, CXCL5, DMBT1, DOK4, DTNA, EPM2A, FANCA, FRMD4B, FRS2, GAL3ST4, GJA4, GLUL, GOLGA8A, GPATCH4, HBS1L, HOMER3, HSF2BP, IFI27, IL11, IL36G, INPP4A, KCNK10, LOXL2,
LRRFIP1, MMP9, MOCS1, MST1, NAB1, NF2, NFKBIL1, NOD1, NUP50, OAS1, PATZ1, PDLIM5, PLAAT2, PLEKHG3, PLEKHO1, PLK3, PPARD, PREX2, PTGDS, PVR, RAB36, RAPGEF2, RB1, RPL35A, RPS14,
RXRB, SEC14L2, SHANK2, SLC14A1, SLC35C1, SLC9A7, SLCO1B1, SPOCK2, SRSF1, TAF1C, TBC1D2B, TBC1D30, TFEC, TLE4, TNIK, UBE3A, UPK1B, VPS37A, WSB1, ZBTB20, ZMIZ2, ZMYM5, ZNF639

Decreased expression (96):
- ACE (angiotensin I converting enzyme)
- ACVR2B (activin A receptor type 2B)
- ADAM2 (ADAM metallopeptidase domain 2)
- ADAM23 (ADAM metallopeptidase domain 23)
- ANKRD2 (ankyrin repeat domain 2)
- ANXA10 (annexin A10)
- ANXA2P1 (annexin A2 pseudogene 1)
- ARHGEF26 (Rho guanine nucleotide exchange factor 26)
- ARL14 (ARF like GTPase 14)
- ARRB2 (arrestin beta 2)
- C1R (complement C1r)
- C8A (complement C8 alpha chain)
- CA11 (carbonic anhydrase 11 (inactive))
- CAPN15 (calpain 15)
- CASP5 (caspase 5)
- CASS4 (Cas scaffold protein family member 4)
- CASZ1 (castor zinc finger 1)
- CBX8 (chromobox 8)
- CCDC106 (coiled-coil domain containing 106)
- CCDC198 (coiled-coil domain containing 198)
- CD68 (CD68 molecule)
- CENPO (centromere protein O)
- CGREF1 (cell growth regulator with EF-hand domain 1)
- CHML (CHM like Rab escort protein)
- CLEC2B (C-type lectin domain family 2 member B)
- CNN1 (calponin 1)
- CORO1A (coronin 1A)
- CSGALNACT1 (chondroitin sulfate N-acetylgalactosaminyltransferase 1)
- CYP39A1 (cytochrome P450 family 39 subfamily A member 1)
- DMTN (dematin actin binding protein)
- DSPP (dentin sialophosphoprotein)
- ERMAP (erythroblast membrane associated protein (Scianna blood group))
- ERN2 (endoplasmic reticulum to nucleus signaling 2)
- FKBP5 (FKBP prolyl isomerase 5)
- FRMPD1 (FERM and PDZ domain containing 1)
- GALK1 (galactokinase 1)
- GSTA3 (glutathione S-transferase alpha 3)
- H1-3 (H1.3 linker histone, cluster member)
- H2AC13 (H2A clustered histone 13)
- H2AC14 (H2A clustered histone 14)
- H2BC15 (H2B clustered histone 15)
- H3C8 (H3 clustered histone 8)
- HOXA6 (homeobox A6)
- IBA57 (iron-sulfur cluster assembly factor IBA57)
- IFIT3 (interferon induced protein with tetratricopeptide repeats 3)
- IFT140 (intraflagellar transport 140)
- IL15RA (interleukin 15 receptor subunit alpha)
- ITGB7 (integrin subunit beta 7)
- KANSL3 (KAT8 regulatory NSL complex subunit 3)
- KLF13 (KLF transcription factor 13)
- KMT5A (lysine methyltransferase 5A)
- KRT20 (keratin 20)
- LIME1 (Lck interacting transmembrane adaptor 1)
- LOC100287590
- LRP3 (LDL receptor related protein 3)
- MTA2 (metastasis associated 1 family member 2)
- MTCP1 (mature T cell proliferation 1)
- MYOZ3 (myozenin 3)
- NAA80 (N-alpha-acetyltransferase 80, NatH catalytic subunit)
- NECAB3 (N-terminal EF-hand calcium binding protein 3)
- OR2F1 (olfactory receptor family 2 subfamily F member 1)
- OR7E156P (olfactory receptor family 7 subfamily E member 156 pseudogene)
- PCDH12 (protocadherin 12)
- PDE6C (phosphodiesterase 6C)
- PDK4 (pyruvate dehydrogenase kinase 4)
- PIGZ (phosphatidylinositol glycan anchor biosynthesis class Z (Gwada blood group))
- PLBD1 (phospholipase B domain containing 1)
- PRSS53 (serine protease 53)
- RAB11B (RAB11B, member RAS oncogene family)
- RAPGEFL1 (Rap guanine nucleotide exchange factor like 1)
- RELB (RELB proto-oncogene, NF-kB subunit)
- RNPEPL1 (arginyl aminopeptidase like 1)
- RUNDC3B (RUN domain containing 3B)
- SCEL (sciellin)
- SCGB2A2 (secretoglobin family 2A member 2)
- SCIN (scinderin)
- SIRT6 (sirtuin 6)
- SOX12 (SRY-box transcription factor 12)
- SOX21 (SRY-box transcription factor 21)
- SPATA1 (spermatogenesis associated 1)
- SULT1B1 (sulfotransferase family 1B member 1)
- TAB1 (TGF-beta activated kinase 1 (MAP3K7) binding protein 1)
- TEDC2 (tubulin epsilon and delta complex 2)
- TIMP4 (TIMP metallopeptidase inhibitor 4)
- TLN1 (talin 1)
- TMPRSS4 (transmembrane serine protease 4)
- TPCN1 (two pore segment channel 1)
- TRMT9B (tRNA methyltransferase 9B (putative))
- TSPAN2 (tetraspanin 2)
- TUBA3C (tubulin alpha 3c)
- TUBG2 (tubulin gamma 2)
- UAP1L1 (UDP-N-acetylglucosamine pyrophosphorylase 1 like 1)
- XAB2 (XPA binding protein 2)
- ZNF205 (zinc finger protein 205)
- ZNF222 (zinc finger protein 222)
- ZNF574 (zinc finger protein 574)
